# SOCS1

Organism: Homo sapiens
Source: Harmonizome dataset CM4AI KOLF21J CRISPRi Gene Perturbation Atlas
Set type: gene perturbation
Association: gene-gene perturbation associations by differential expression of gene A following perturbation of gene B
Measurement: gene expression by RNA-seq

suppressor of cytokine signaling 1. This gene encodes a member of the STAT-induced STAT inhibitor (SSI), also known as suppressor of cytokine signaling (SOCS), family. SSI family members are cytokine-inducible negative regulators of cytokine signaling. The expression of this gene can be induced by a subset of cytokines, including IL2, IL3 erythropoietin (EPO), CSF2/GM-CSF, and interferon (IFN)-gamma. The protein encoded by this gene functions downstream of cytokine receptors, and takes part in a negative feedback loop to attenuate cytokine signaling. Knockout studies in mice suggested the role of this gene as a modulator of IFN-gamma action, which is required for normal postnatal growth and survival. [provided by RefSeq, Jul 2008] (NCBI Entrez Gene Database, 8651)

Increased expression (237):
SRMS, CLDN14, FRG2C, OR2AJ1, MAP6, PTGFR, HMGCLL1, RNF183, FGF16, SLC6A13, ECM1, SPDYC, ANKRD62, CYSLTR1, EFCAB9, SLC35D3, KCNE4, PTK6, BMP5, ETV3L, SLC10A5, ATOH7, BFSP2, CCR6, TRIM7,
CXXC1, MUC5B, VCX, OIT3, PRR29, GAD1, IL5RA, ZNF662, PRSS41, UCN, RXFP3, SGCA, GIMAP4, CRB1, TREML1, KCNJ9, PAX2, GNG13, C8orf74, CRYGC, CRYGA, IL17B, CXCL2, NRROS, CYSTM1,
TNFSF13, SSTR3, TLX3, BMP3, XCL2, FOLR2, PAX6, TSGA13, CATSPERH, ZNF726, C3AR1, OR10H1, YIPF7, PROP1, TYROBP, FMOD, TRIM31, MYL10, PLG, PLAAT4, PLAAT2, SCPPPQ1, OR9H1, SPMIP11, TEKTL1,
ERLN, DEFB109B, H4C15, GNG5B, DIPK1C, TSPAN1, OR52E4, TBX5, IL5, TMEM235, CATSPER3, CD79A, KRABD1, DNMT3L, SYCP2, GPR75, AMY2A, CDK5R2, EXOC3L4, SELL, KCND3, MS4A5, SOAT2, ZNF683, ABCB11,
GDF7, SAA2, SBSN, FAM90A26, SGCG, CHRFAM7A, ERICH6, GPR12, AQP4, CTAGE4, BPIFB4, TBC1D10C, GOLGA6D, NPFFR1, SERINC4, RFX2, RSAD2, KCNC2, KRT15, KRT17, GBA3, CLEC7A, SKAP1, GP1BB, PRF1,
GNA15, PAGE4, ISLR, LHX5, ITGAL, CTRB1, LRRC25, SLC25A34, DKK1, DRC7, GCNT3, DMRTB1, IGLL1, B4GALNT2, IL1B, COL17A1, RGCC, CATIP, SPRR2A, ITGA10, ITGB7, ZC3H12D, GSTA2, CRTAM, ADAM29,
GH1, NPAS4, MS4A6A, ANKRD2, RBP4, GRAPL, FXYD3, CIB3, PITX1, TEX35, TTC36, TGM6, ASCL2, TAS2R40, ACTR3C, PRSS21, RGR, HCAR1, CCDC83, CCDC89, EPO, GPR17, MSANTD1, ACRBP, APOL3,
KRTAP12-2, FGF8, SYCE2, ZNF324, PSTPIP1, HTR6, DEPDC1, HAX1, TBX10, GPR22, ZNF837, RPS6KA2, NFE2L1, CEP70, MACROH2A1, MAGI3, SYDE2, PSME3IP1, LECT2, KIAA0586, MYO5B, FNBP1, HSF5, CLDN6, CARNMT1,
CASKIN2, GLG1, MRPL14, APOL6, ZNF516, CARM1, SLC25A28, CAPN6, CYP27A1, EPHB3, VCX3A, TRPV5, IQCJ, GPR63, RNF25, SAT2, KLC3, FN3K, ZNF749, EMILIN3, MYL9, SERPINF1, ISYNA1, ZNF469, ARVCF,
LETMD1, GFM1, BRD9, TYW5, PRICKLE3, ZNF526, TMEM161A, CCDC170, SERPINE3, PCDHAC1, SLC31A2, GCNT1

Decreased expression (93):
RAC2, IL6ST-DT, OTOA, CLCN1, GALNT5, SCRT2, FOXP3, NHLRC1, TMPRSS11A, IRX4, PCDHA8, PAX7, PTGS2, SYCP1, S100A1, LGI2, SERPINF2, DCAF4L1, FNDC1, MROH5, PAQR5, EIF4E1B, PRRT1B, CDPF1, FCHO1,
VXN, SIAH3, TAMALIN, NASP, ASB12, CAMK2D, ERICH6B, PINK1, CFAP65, TMEM198, CWF19L2, APPL1, NPTN, VPS4B, ERI1, RNF32, DOCK1, CNBP, MFAP3, FAAP100, SLC75A1, IDS, ANOS1, PRB3, HSPBAP1,
PLEKHB1, MSR1, ZNF771, FHDC1, PPM1M, LINC02762, H2AC25, MAGEL2, VPS41, FADS2, CISD2, SIVA1, ICAM4, NME7, SH2D4B, SLC2A9, ZNF543, POLR3F, MDC1, GNL2, CLDN11, ADGRB2, VRK1, HEPH, H1-4,
OFD1, NALF1, EFNA5, AFAP1L2, CNOT7, IER5, MRPS2, ANGPT4, RGN, HARBI1, CREB3L2, ADAM22, XPNPEP1, ZCCHC9, SOCS1, SLC39A11, PNPLA4, NDUFA6
